Screen: Cell-essential genes in VMRC-LCD
Species: Homo sapiens
Database: BioGRID ORCS
Description: Genes with a Scaled Bayesian Factor (BF) greater than 0 were identified as fitness genes (hits) for this cell line in this CRISPR screen. The modified BAGEL analysis computed gene-level BFs by the sgRNAs by averaging them instead of summing them. A 5% FDR threshold was used.
Cells: VMRC-LCD (Lung Cancer Cell Line)
Setup: Timecourse, 14 Days
Phenotype: cell proliferation
Library: Human CRISPR Library v.1.1 (CRISPRn, knockout, Cas9)
Format: Pool, negative selection
Genes scored: 17995
Analysis: BAGEL
Hit criterion: Score.1 (Bayes Factor) > 0.0
Study: Behan FM (2019), PMID 30971826

Hits (1629):
SEM1, ERVW-1, RPS7, NEDD8, SPDL1, EIF4E, MED31, KAT8, YARS1, SLU7, HSPA9, EIF2B2, RPL11, DARS1, CLP1, ACTR10, GTPBP4, RABGGTA, VARS1, CEP192, SNRNP25, DNM2, MAT2A, VPS25, CDC37,
ANAPC1, TRMT112, RPL7, WDR75, HMGCS1, NARS1, SF3B2, USP39, RPL36, RPL34, RPL32, RPL31, RPL30, RPL3, RPL27A, RPL26, RPL23A, RPL23, RPL21, RPL19, RPL18A, RPL17, RPL15, RPL13, RPA3,
RPA1, RGPD6, RCC1, RBM39, RANGAP1, RAN, QARS1, PUF60, PSMD6, PSMC6, PSMC3, PSMB6, PSMB4, PSMB3, PSMB1, PSMA7, PSMA6, PSMA5, PSMA4, PSMA3, PSMA2, PRPF4, PRPF38A, PRPF19, PRELID1,
PPIL2, PPIA, POLR2K, POLR2F, POLR2C, POLR2B, POLR2A, POLD1, PLK1, PHF5A, PHB2, PHB1, PELO, PCID2, ORC6, LTO1, OGT, NXT1, NUTF2, NSF, NPIPA5, NIP7, SNU13, NAT10, CIAO3,
NAA50, MZT1, MFAP1, MED6, MED11, MDN1, MAD2L1, LSM7, LSM3, LSM2, LDB1, KIF23, KIF11, INCENP, HSPE1, HNRNPL, H3C14, H2BC15, H2BC7, HAUS4, HAUS1, GTF2E1, GSPT1, GMPS, FAU,
FAM86B1, ESPL1, ERH, EIF6, EIF4A3, EIF4A1, EIF3F, EIF3D, EIF1AX, EFTUD2, EEF2, EEF1A1, DTL, DHFR, DHDDS, CSE1L, CRNKL1, CPSF3, COPB1, CKAP5, UTP4, CHMP2A, CHAF1B, CENPK, CDK1,
CDC27, CDC16, CCT8, CCNK, YJU2, SPOUT1, BIRC5, BCL2L2-PABPN1, AURKB, ATP6V1A, ATP6V0D1, ATP6V0C, ATP5F1D, AQR, ANAPC10, AFG3L2, ABCE1, YRDC, YBX1, XRCC6, XAB2, WEE1, VCP, UFD1, UBTF,
UBL5, UBE2I, UBA52, U2AF1, TXNL4B, POLR1F, TUBGCP4, TUBG1, TUBB, TRNT1, TOP2A, TMA7, THOC7, THOC2, TCP1, TBL3, SRSF7, SRSF3, SRSF2, SRSF1, SRP54, SPC25, SPC24, SNRPG, SNRPF,
SNRPE, SNRPD3, SNRPD1, SNRPA1, SMU1, PRELID3B, SF3B5, SF3B4, SF3B3, SF3B6, SF1, SEC13, SCD, SCAP, SARS1, SACM1L, RUVBL2, RTF2, RSL24D1, RRM1, RPSA, RPS8, RPS4X, RPS3, RPS28,
RPS23, RPS21, RPS20, RPS19, RPS18, RPS16, RPS15A, RPS15, RPS14, RPL8, RPL7A, RPL5, RPL38, RPL37A, RPL36A, IPO11, RPS11, EIF3B, DDX54, HNRNPK, TRAPPC8, CCT3, YJU2B, TAF6, SSU72,
LAS1L, POP5, NEDD1, DDX47, DDX56, POLR3B, HSPD1, CDC7, TICRR, SNW1, PPWD1, PKMYT1, DYNLRB1, INTS11, NPLOC4, GUK1, RPLP1, PRPF8, PPP4C, POLR3A, COPB2, EIF3A, EIF5A, CARS1, HEATR1,
POLR2G, NCBP2, PSMC4, MAK16, TONSL, MCM3AP, PCNA, ECD, RBMX, VPS28, POLD2, CENPA, SUPT16H, GTF2E2, WDR33, PMF1, KPNB1, IGBP1, NOP58, RPL12, DTYMK, DAD1, RPS29, RPF2, RCL1,
PFDN6, DHX15, CDT1, NUP93, SNRNP200, BRF2, RPP38, SUMO2, SYMPK, NUP85, DDB1, CCT6A, RPL10A, DHX8, ERCC3, GNL3, DHX9, BUD31, RPS2, RRP12, UPF2, PPIL4, NUF2, SF3A3, PSMD11,
LSM5, SAP30BP, COPA, CDC23, RPS13, ALYREF, URB1, SART3, NSL1, CHMP6, POLR2E, TUBGCP2, PRC1, MARS1, ATP5F1A, H2BC3, NUS1, EIF1, PPIAL4G, TUBGCP3, NCBP1, ZCCHC9, RFC2, KARS1, PSMD2,
MVD, HAUS3, SEH1L, ALG1L1P, RPS27A, CDK9, NIFK, RRS1, ARGLU1, PSMG4, UTP15, SUPT5H, GABPA, SNAPC3, KRR1, ANAPC2, NRDE2, SAE1, UPF1, RBM17, CTCF, TRAPPC3, MIS12, CDC20, LSM4,
DIMT1, KIN, BMS1, MCM7, GMPPB, BYSL, ANAPC4, SEC61A1, INTS9, GPKOW, NUBP1, PLK4, RBM14, RBX1, DHX37, EXOSC4, RPS12, NAMPT, RAE1, DCTN6, NUP155, RRN3, WDR18, EIF3CL, FPGS,
ZC3H13, LCE1E, DDOST, TUT1, COPS2, PCBP1, PSMB5, SNRNP35, BCAS2, CENPW, GINS1, RPL7L1, RNPC3, ALG11, U2AF2, THOC5, TBC1D3F, COPS5, ASCL1, LUC7L3, EIF3I, EIF2S3, SMC4, TIMM13, EXOSC7,
TAF1C, MYBL2, SNRNP27, TUBGCP6, CDC45, AARS1, ATL2, PWP2, SNRPD2, RSL1D1, PSMA1, POLR2D, TANGO6, RPL6, NAA15, SKA1, TRAPPC1, RFC3, RPP14, EXOSC6, CDC26, TPT1, PSMD3, ANAPC5, IPO7,
RPLP0, CTDP1, MED22, ACTR2, MTREX, RPL27, POTEM, CDCA5, CHEK1, SMC1A, CENPM, GPN1, ISCU, PRPF38B, PES1, NUP88, NSA2, ARMC7, PRIM1, MED20, FIP1L1, ID2, PLRG1, SDE2, RIOK2,
CHCHD4, NMD3, TTC27, ISY1, PMF1-BGLAP, EXOSC3, ELL, CCNA2, OGDH, WDR1, KANSL2, U2SURP, RFC5, RPS5, TOP1, NKAP, MPHOSPH10, USPL1, CDC5L, SASS6, RPP30, NOP56, TBCD, TUBA1B, ZNHIT2,
BUB3, RMP24, DDX21, NUP160, SSRP1, UTP20, THOC1, ATP5PB, SRP19, RPL18, PSMD12, DDX18, NAA38, DHX38, DUT, ZNF335, GOLGA6A, SUPT6H, ATR, PDCD7, COPS6, PSMD7, ADSL, ATP6V1B2, RMP64,
NOL9, ISY1-RAB43, GARS1, ARIH1, GGTLC2, GPN2, POLR2H, DNAJC9, CCDC174, BUD23, DCTN3, PSMB2, RRP9, RRP7A, EPRS1, POLR2L, TFIP11, MBOAT2, NUDT21, SRSF11, ELOB, TBP, ZWINT, RNF20, MIMS1,
EXOSC2, LTV1, GRPEL1, ZNG1C, ENY2, HCFC1, POLR1B, SKIC8, GINS2, CACTIN, XPO5, NUP214, WDR43, SOX2, CTR9, SGO1, USP17L5, PIK3C3, CDC6, RBBP8, RPS6, LSG1, CMPK1, EIF2B3, NOB1,
PNN, RPA2, HAUS2, LARS1, CHKA, PSMB7, NOP16, THOC3, DYNC1I2, DBR1, MEPCE, SKA3, CHAF1A, SEC61G, WDR83, SPCS3, USP36, ATP6V1E1, MBTPS1, TSR1, INTS2, NRF1, RBBP4, INTS4, POLA2,
POMP, DHX16, EIF2B4, POP1, NUP133, RARS1, SEC23B, GTF2F2, TUBGCP5, MAGOH, CCT2, ELOC, DDX39B, SRBD1, RPAP1, DDX11, RFC4, UBA2, PIK3R4, CDK11A, SDHC, KCNF1, RIOK1, GBF1, EXOSC9,
HAUS7, PFAS, COPZ1, WDR3, DDX41, TRIM48, RRP1, MCM5, COPE, PCF11, NUP43, MRPS21, PRPF18, UBAP1, TAF1B, PSMD4, DDX49, CENPC, TFRC, RPL14, KIF18B, POLD3, XRCC5, SRCAP, SNRNP70,
PTPN23, PRMT1, KANSL3, HJURP, WDR36, PPP1R7, NOL7, DYNC1H1, PSMD13, DDX10, PHAX, EXOSC8, SF3A2, TOPBP1, SNAPC2, MED27, MED17, THAP1, CLASRP, CWC22, SREBF1, SUCLG1, RABGGTB, WARS1, UBA1,
TXNL4A, RUVBL1, RPS9, IMP3, HAUS6, EIF2S1, CENPN, CDC123, HNRNPH1, EMC3, KIDINS220, RNF113A, WDR70, GPS1, ANKRD36, CCT7, EIF2B5, CWF19L2, EMC7, SUPT4H1, PTTG1, CLNS1A, ZBTB35, DSN1, TXN,
SNAPC4, NOC2L, GTF2A1, FUBP1, MASTL, TRAPPC2, GGPS1, CENPI, POLA1, MCM2, CDC40, DGCR8, NDC80, GINS4, ETF1, SPCS2, PSMD14, GTF2B, URB2, SLC7A6OS, DHX35, SUGP1, ADSS2, RPLP2, WDR46,
SNRPB2, ARL2, RPF1, SCFD1, BRIX1, PPP1R11, PSMG3, NOL6, CPSF2, ATRIP, MYBBP1A, SNAPC1, TOMM40, RNGTT, TTF1, TTK, POP4, ATP6AP1, CDC73, FCF1, LSM6, H2AC14, POLR2I, EIF2B1, UBE2S,
MED28, DCTN2, ZNG1A, PRPF39, RPS24, FAHD2B, POLR3F, CUL3, MTHFD1, RAB10, ERCC2, SAP18, IMP4, POLE2, RPL35, EIF5, EIF4G2, PMPCA, SYF2, RPL4, RPL13A, H2BC9, TAF1, PNO1, GNL2,
POLR3E, TAF7, HNRNPU, TMEM258, FAM32A, POLR1C, INTS7, ATP5MG, WDR25, SF3A1, CPSF1, UBB, PGAM4, NOL12, TAF10, CSTF3, MED21, ATP6V1H, MAX, GTF2F1, POP7, NVL, ANKLE2, CENPT, VPS16,
EIF2S2, KRTAP5-10, YAE1, WDR77, BUB1, GTF2A2, PAFAH1B1, CTNNBL1, DDX20, SENP6, FBXO5, TRAPPC11, COPS4, BRF1, NDUFC2-KCTD14, NLE1, NUP35, POM121C, RBM25, BANF1, AURKA, TPR, PSMD1, NOP53, ATP6V0B,
BET1, UTP18, FBL, SDAD1, RHOQ, PTPN11, UTP25, NRBP1, HNRNPC, ZNF830, RPAP2, EIF3C, NOM1, CDK7, DCP2, ATP6V1F, SDHD, CCDC12, H2BC4, DLST, NOL11, NGDN, ATP5F1B, TRRAP, XRN1,
TAF12, GOSR2, WDR12, RPL35A, SNAPC5, SNRPB, POLR1A, TOMM22, MTBP, TRAPPC5, INTS5, NUP107, EEF1G, DDX24, TIMELESS, TRIAP1, RAMAC, CIAPIN1, PAXBP1, DDX52, NOL10, AATF, SFPQ, ROMO1, ATP5F1C,
TUT7, PLA2G10, RBBP5, REV3L, NOP14, TGS1, PSMC2, UTP11, CD46, ABT1, TTC1, UAP1, KNL1, TSG101, CFAP20, KIF14, HAUS5, ATP5PO, TARS1, PABPN1, DDX5, SRRT, SF3B1, BUB1B, FDPS,
DDX59, THAP5, NUP58, ANAPC15, NFS1, PRPF6, NOC4L, PSMC1, PTBP1, EEF1B2, URI1, RPP40, ELP4, TMEM183A, DCTN5, TUBA1C, USP5, ALG2, TRA2B, H2AC16, DHFR2, EIF4G1, ZMAT5, STX18, PISD,
VPS18, BANP, TARDBP, AP2M1, CEP85, EIF3E, CDCA8, RPN2, PELP1, FNBP4, ISG20L2, WTAP, KRTAP9-4, PPAN, PABPC1, MCPH1, SMC2, GTF2H1, COX17, KRTAP5-6, ATP2B1, MAP1LC3B, DDX51, BUD13, SDHB,
CIAO2B, NDC1, EXOSC5, H3C13, DIS3, SBNO1, RRM2, ESS2, CFAP298, ATP6V1D, SMG7, TAF1A, MED14, COX7B, BORA, CAB39, YTHDC1, RPL10, CENPL, SRPRA, ATP6V1G1, NPAT, SRP68, PMPCB, TNPO3,
KIF18A, CHERP, PRMT5, SKP2, LIN52, HMGCR, IDI1, CENPO, PRPF3, NFYB, BCLAF1, HMGA1, VDAC1, ISCA2, SGO2, EIF3M, SMG5, AHCTF1, SMS, RPL22, GINS3, ABCF1, UBR4, PFDN2, IK,
RFT1, SMG6, MCM3, PPP2R1A, COPS8, VHL, DPH3, TRNAU1AP, PREB, RBBP6, SKA2, PPRC1, OSBP, GPATCH1, MED9, PPP1R10, CAPZB, FNTA, ANLN, UXT, H2AC15, PAK1IP1, TP53RK, RTTN, ATP5PD,
TAF13, H3C15, NAA25, DNAJC17, FARSA, DDX27, UBA3, MIS18A, PGD, RACGAP1, POLE, MRPL34, COPG1, GLUL, NFYC, PRPF40A, MIX23, WDR5, CCT5, CCT4, RAD51, FSAF1, OIP5, RRP15, WAC,
CRCT1, RNF103-CHMP3, SBDS, NAA10, NDUFB3, DLD, CENPQ, ILF2, SUGT1, RBM48, LAMTOR3, CPAP, HAUS8, H3-4, RHEB, NCAPG, CCDC59, MAD2L2, PSMD5, RNMT, AKTIP, DNAJC8, C19orf53, FNTB, PPP1R8,
SNRPC, POTEI, DNTTIP2, LTN1, ATP5PF, KANSL1, LIN9, BOP1, RPS10, DDX6, SNRNP48, CCNH, PATL1, SMARCE1, H2AC17, NUP205, PCBP2, MCM4, GGTLC1, IPO13, DUXA, MT1E, LCE1F, MTOR, ELP3,
STIL, BRD4, ARF6, ARPC4, TAF2, PSMD8, VIRMA, NUP54, SLC9B1, MBD3L3, TRAIP, TMX2, SETD1A, UQCRFS1, RRAGA, LPIN1, XAGE3, TMA16, STRAP, FKBP1A, SS18L2, TERF1, RBM8A, DEXI, KIF20A,
GOT2, GPN3, RGPD2, CENATAC, ECT2, UQCR10, ZNF207, HSPA5, CEBPZ, MED30, YKT6, CHMP3, MRTO4, GTF2H3, NUMA1, DONSON, SSBP3, XPO1, PGM3, MYCN, C9orf78, SGF29, SEC16A, MED10, CNTNAP3B,
MYL12B, EDC4, GEMIN5, MYL12A, MT1B, IARS2, MED12, GNL3L, DDX46, SMG1, ZNF593, UPF3B, VCY, PRAMEF6, CSNK2B, VPS37A, KIF4A, ORC1, DCAF15, NHP2, PAM16, INTS1, ZNF407, POLR3K, PPIE,
TRIM49D1, SFSWAP, SSB, AP1S2, MRGBP, CPSF6, PPP4R2, EBNA1BP2, GLE1, TUBG2, RASA4, FLVCR1, CNOT1, EIF3J, DDX3X, NPM1, DBF4, BTBD7, KDM1A, RAD17, EED, KAT5, NAA20, WDR82, CROCC,
RBMXL1, OTOP1, NCAPD3, RPTOR, RAD21, SLC25A38, AKIRIN2, UBE2V1, CSNK1A1, SLC25A5, LCE2C, SLC35B1, NUP153, RBMX2, OAZ1, KRTAP5-11, LCE1A, PTPN20, HGS, CWC25, 729574, CDK12, MED4, PPA1, RINT1,
MCRS1, SVBP, ZPR1, ADH5, SURF6, OSGEP, SIN3A, RNPS1, RSPH9, CINP, ANAPC11, WDR24, KEAP1, INTS3, NDUFB10, MMS22L, THAP11, PCNT, TIMCC, HIGD2A, XRN2, RPP21, PTMS, DKC1, CDC42,
ATP2A2, FOXA2, TAF8, METTL14, TADA3, BAP1, PLAC9, NDUFAB1, MRPS31, AMD1, ATP5MGL, GABPB1, WAPL, RNASEK, TRMT11, POTEG, MAP3K4, COX5A, COQ3, HBS1L, CD3D, H2BC11, PDAP1, KRTAP21-1, PARL,
MIS18BP1, DSCR4, AAMP, FAR2, KRTAP5-1, DIDO1, CBX3, ELP1, UTP14A, RBM42, NUP50, CIAO2A, ARPP19, H2BC13, CTU1, NELFB, KRTAP12-4, H2AC6, EMC2, CUL2, AP2S1, UQCRC2, FAM25A, CENPE, H2AZ1,
MED18, RACK1, RPL36AL, DNAJA1, NUP188, OPA1, POLR1D, COA5, LYZL2, UTP3, NFE2L1, MCTS1, SPRR2G, PINX1, MRPS25, ACTG1, SLBP, MRPL57, LIMS3, TLK2, SPRR1B, ATP6AP2, H2AC18, PDE6H, KCMF1,
GTF2IRD2B, PNISR, EIF4E2, LLPH, MAD2L1BP, POTEJ, PDHA1, FDX2, NHERF4, DHX36, NUFIP1, FECH, UQCR11, VTI1B, TAF4, CENPH, ARPC2, EWSR1, TRAPPC13, EIF3G, PRP4K, ILF3, NDUFB9, CRCP, TUBE1,
HMGB3, EZH2, TAF1D, MAPK14, TELO2, KRT8, TTI2, TBCB, SMNDC1, NACA, FLII, EXOSC1, FAM86C1P, EBLN1, PNPT1, ZNF431, LENG8, CYCS, PTTG2, DDX23, TCERG1, COXFA4, UVRAG, EXOC3, ODF1,
SPDYE1, MED7, CTAG1B, PPP1CA, PDSS1, CCDC144A, PRPF31, PPP1R15B, NCAPD2, PRCC, SDHA, ARL1, HNF1A, HTATSF1, HDAC3, SLC31A1, SPANXA2, MRPS18C, NDUFB4, OLA1, IFNL2, MBTPS2, FIBCD1, PDCD11, PDPR,
DROSHA, DLAT, NDUFA8, RPE, CELSR2, MAGEA2, TEDC1, PIP5K1A, L3MBTL3, ZNF212, CBLL1, NCAPH, NAPA, ABCB7, SNRNP40, STAG2, EEF2KMT, SUDS3, CHCHD3, TRAM1L1, HMGN4, UQCRC1, RBM22, SAMM50, PPP2R3C,
SMARCA5, BACC1, RNF40, RTF1, GAR1, FAM204A, HEPN1, KRTAP4-11, LGALS9C, ZRANB2, TTF2, NDUFS1, COX6B1, SFTA2, TMEM41B, OTUD5, CLSPN, MRE11, STEEP1, MICOS10, ERCC6-PGBD3, CTAGE9, RABL2A, ARCN1, FDFT1,
NF1, TBCC, MRPL11, UBE2L3, CSNK2A1, CMC1, TADA2B, C16orf90, EIF4B, REM1, RFPL2, NOPCHAP1, ESF1, GRXCR2, EMC4, CEP295, NOP10, KRABD4, FAM91A1, ISCA1, DICER1, URM1, ADRM1, RAC1, CPSF4,
AFG2B, MCM6, NUP98, COPS3, HINFP, DRD5, PDHB, YWHAE, ANKRD11, NDUFS2, BRD2, FAM133B, FOXK1, MRPS18A, COX10, GFER, RNF151, WBP1, UBE2NL, H2BC8, TRIM61, ICE1, MMS19, AK4, AQP12B,
HARS1, CKS2, USP8, SUMO1, ETNK1, SCARF1, NOP2, SUPV3L1, HMGN2, CSDE1, HNRNPA1L2, RING1, HCCS, SMARCB1, KLF16, LTF, NDUFS8, MATR3, MED8, MCL1, DAP, DMRTB1, DEFA4, POLR3D, ELP6,
HASPIN, MAFG, HNRNPCL1, AQP7, MCM10, LARP1, CDAN1, CSNK2A3, EGR2, HRH4, BTF3, COMMD3, POU5F1, CDK2, ZNF181, MRPL36, AKR1B15, ALG1, COX7C, LGALS9, TOR1AIP2, CXADR, SMC3, MRPS34, SRSF10,
H2AC12, TOMM20, MYRF, NRBF2, SNIP1, COMMD6, AZGP1, RER1, UQCRH, ARL8B, LAMTOR2, ZC3H18, UBA6, RBPJ, HNRNPA1, SRFBP1, LSM1, NFYA, ZNF559, TTI1, MAGED4B, TEX19, BRD8, CCDC107, DHX33,
MFN2, NDUFV1, TSC22D2, COQ4, SMCHD1, DENND10, IFITM3, YPEL5, DEFB103B, INTS12, TCF12, ACKR4, ZNF85, CNOT7, STAT3, RAD52, MT1A, UBR5, TIMM44, HERC1, RAB1A, UTP6, H2AC20, ASCC1, PRAC1,
IL6ST, PRDM10, PDCD2, BAK1, CCAR1, SRRM1, EIF1AY, USP37, PEAR1, MLST8, MRPS5, KXD1, PPP1R14B, ITGAV, LHX4, LIAS, ZNF730, GTF2H2, NELFCD, BPTF, UBE2H, MRPS28, NOMO1, COA7, MST1,
SSX2, SCAF1, OXA1L, HEATR6
